Gene list: clorsulon-7025
Species: Homo sapiens
Database: Enrichr library Old CMAP
Set type: genes differentially expressed after treatment with a drug or compound
Resource: http://www.broadinstitute.org/cmap/

Up-regulated or higher (100):
AAGAB, ABCA2, ABL2, ACTL8, ADGRE5, AK2, AP2A2, APLP1, ATOSB, BAG4, BMP2K, C22orf46P, CA5BP1, CACNA1D, CACNB1, CCNT2, CLIC2, CTDSPL, CTNS, CXCL8, CYP3A4, DMC1, DOCK6, DPYSL4, DTNA,
EHBP1L1, ELK4, ERN2, F8, FBXO11, FZD7, GASK1B, GNL1, GRIK5, HBEGF, HDAC4, HERC6, HOXB5, IGLJ3, IL6R, IQCK, ITGA3, ITPKB, KANSL1L, KANSL3, KIDINS220, KIF3C, LHX6, LIG3, LOC645961,
LRIG1, LRRC14, LSS, MAP4, MBTD1, MINDY1, MMP14, MUM1, MYOZ1, NASP, NF2, ONECUT2, PCSK7, PDHA2, PHC3, PIK3R5, PMS2P2, PPP3R1, PRODH, RABEP2, RBM5, RECK, RNF39, SAP30L-AS1, SARS2,
SASH1, SETD1A, SFTPB, SGCD, SH2D1A, SH3BP2, SIM2, SLC24A3, SLC4A7, SOWAHC, SOX4, SRC, SSX3, SULT1C2, TAF6L, THNSL1, TTC33, UBTD1, USP18, VAX2, WEE1, XDH, ZBTB39, ZNF571, ZZEF1

Down-regulated or lower (100):
MRNIP ITGA2 GTF2A1 EPHA2 IRF1 ANAPC2 BAHD1 NKAIN1 RASAL1 H2AC8 TCTN2 FCHO1 PIGZ ECHDC2 LSM14B MRM1 CLSPN TTLL1 ABHD17B PGP ZDHHC18 LOC100288007 ELOVL4 IFITM1 PAN2
POLL ZNF211 XAB2 WDR4 TEDC2 KRT8P12 MAPKBP1 MARCHF3 MITF SCUBE2 AAAS MTA2 RANBP17 C1orf35 PLD3 BATF KLHL2 PIGH SMPDL3B B4GALT2 PRICKLE3 IRF2BP1 MFAP2 TOLLIP KLHL21
SAMHD1 DSCAM GABPA DHX35 BRAF PTCD2 CTC1 NAB2 ZNF767P TM7SF3 DNM1 CLN6 LOC390998 PODXL TRMT2A PCDHB3 PLEKHM2 RAD9A DEAF1 TSPAN1 KMT5A NECAP2 RANGRF WWC2 VPS39
PSME3IP1 ABHD14A DYNC2H1 GLCE PHLPP1 TDRD1 EVPL CORO1A CHKB ZCWPW1 ACTR8 METTL25B HOOK1 IER3IP1 CAPG KLF3 C10orf88 PRKX ANXA6 GDPD3 TRPC4AP ALG12 GAMT CCDC88C CENPQ
